Organism: Homo sapiens
Source: Harmonizome dataset Carcinogenome Chemical Perturbation Carcinogenicity Signatures
Set type: small molecule perturbation
Association: gene-small molecule perturbation associations by differential expression of gene following small molecule perturbation
Measurement: gene expression by L1000 assay

Increased expression (2):
ZW10, NUCB2

Decreased expression (6):
- ALDH1A1 (aldehyde dehydrogenase 1 family member A1)
- MT1X (metallothionein 1X)
- VAT1 (vesicle amine transport 1)
- CPSF4 (cleavage and polyadenylation specific factor 4)
- CXADR (CXADR cell adhesion molecule)
- PSMD2 (proteasome 26S subunit ubiquitin receptor, non-ATPase 2)

Gene list: CRCGN015_HEPG2_48H:H14
methyl methacrylate 32.81 um perturbation at 48 h in HEPG2 (Carcinogenome)
